Organism: Homo sapiens
Source: Harmonizome dataset NIBR DRUG-seq U2OS MoA Box Gene Expression Profiles
Set type: drug perturbation
Association: gene-drug perturbation associations by differential expression of gene following drug perturbation
Measurement: gene expression by RNA-seq

Increased expression (29):
- CST3 (cystatin C)
- MDK (midkine)
- KRT17 (keratin 17)
- MRPL13 (mitochondrial ribosomal protein L13)
- COX8A (cytochrome c oxidase subunit 8A)
- COX6B1 (cytochrome c oxidase subunit 6B1)
- RPS15 (ribosomal protein S15)
- RPL37A (ribosomal protein L37a)
- RPL18 (ribosomal protein L18)
- APRT (adenine phosphoribosyltransferase)
- NT5C (5', 3'-nucleotidase, cytosolic)
- RPL18A (ribosomal protein L18a)
- NDUFB7 (NADH:ubiquinone oxidoreductase subunit B7)
- SCAND1 (SCAN domain containing 1)
- NDUFA9 (NADH:ubiquinone oxidoreductase subunit A9)
- FAAP20 (FA core complex associated protein 20)
- LSM7 (LSM7 homolog, U6 small nuclear RNA and mRNA degradation associated)
- RABAC1 (Rab acceptor 1)
- RPL28 (ribosomal protein L28)
- MZT2B (mitotic spindle organizing protein 2B)
- BCR (BCR activator of RhoGEF and GTPase)
- IMP4 (IMP U3 small nucleolar ribonucleoprotein 4)
- MYL6 (myosin light chain 6)
- GUK1 (guanylate kinase 1)
- C19orf33 (chromosome 19 open reading frame 33)
- LMNA (lamin A/C)
- GAPDH (glyceraldehyde-3-phosphate dehydrogenase)
- LGALS1 (galectin 1)
- MAPKAPK2 (MAPK activated protein kinase 2)

Decreased expression (21):
- LRRC37B (leucine rich repeat containing 37B)
- TRAM1 (translocation associated membrane protein 1)
- CAV1 (caveolin 1)
- MAGEC1 (MAGE family member C1)
- DDX27 (DEAD-box helicase 27)
- TPT1 (tumor protein, translationally-controlled 1)
- TAF9 (TATA-box binding protein associated factor 9)
- CEP41 (centrosomal protein 41)
- CDK2AP1 (cyclin dependent kinase 2 associated protein 1)
- CNIH1 (cornichon family member 1)
- ATG12 (autophagy related 12)
- RAN (RAN, member RAS oncogene family)
- NFKBIA (NFKB inhibitor alpha)
- MIA3 (MIA SH3 domain ER export factor 3)
- CITED2 (Cbp/p300 interacting transactivator with ED-rich tail 2)
- COQ8A (coenzyme Q8A)
- OAT (ornithine aminotransferase)
- RXYLT1 (ribitol xylosyltransferase 1)
- RCAN3 (regulator of calcineurin 3)
- RPL9 (ribosomal protein L9)
- RPS3A (ribosomal protein S3A)

Set: JB-14-TF61_10uM
Dose=10uM, Plerixafor, HIV Attachment Inhibitors;Chelating Agents;CXCR4 antagonist;Chemokine CXCR4 (SDF-1 Receptor) Antagonists targeting CXCR4 (Novartis, 65015)
Link: https://pubchem.ncbi.nlm.nih.gov/compound/65015
